Organism: Homo sapiens
Source: Enrichr library LINCS L1000 Chem Pert
Set type: genes differentially expressed after treatment with a drug or compound
Resource: https://clue.io/

Up-regulated or higher (45):
- ENPP1 (ectonucleotide pyrophosphatase/phosphodiesterase 1)
- AMPD2 (adenosine monophosphate deaminase 2)
- WNT6 (Wnt family member 6)
- LAG3 (lymphocyte activating 3)
- CLCNKB (chloride voltage-gated channel Kb)
- ADH5 (alcohol dehydrogenase 5 (class III), chi polypeptide)
- ITSN1 (intersectin 1)
- LAPTM4A (lysosomal protein transmembrane 4 alpha)
- DGAT1 (diacylglycerol O-acyltransferase 1)
- EIF4B (eukaryotic translation initiation factor 4B)
- LHCGR (luteinizing hormone/choriogonadotropin receptor)
- APMAP (adipocyte plasma membrane associated protein)
- MAB21L1 (mab-21 like 1)
- SNX11 (sorting nexin 11)
- ATP2B2 (ATPase plasma membrane Ca2+ transporting 2)
- MAPKBP1 (mitogen-activated protein kinase binding protein 1)
- APOE (apolipoprotein E)
- CASC3 (CASC3 exon junction complex subunit)
- AOX1 (aldehyde oxidase 1)
- CDC14B (cell division cycle 14B)
- HLA-DRA (major histocompatibility complex, class II, DR alpha)
- DNTTIP2 (deoxynucleotidyltransferase terminal interacting protein 2)
- MLF1 (myeloid leukemia factor 1)
- AKR1C3 (aldo-keto reductase family 1 member C3)
- PDS5A (PDS5 cohesin associated factor A)
- ACTL8 (actin like 8)
- IGHA1 (immunoglobulin heavy constant alpha 1)
- KCND3 (potassium voltage-gated channel subfamily D member 3)
- FBXO9 (F-box protein 9)
- PSG3 (pregnancy specific beta-1-glycoprotein 3)
- HAB1
- KLHL35 (kelch like family member 35)
- AAK1 (AP2 associated kinase 1)
- ITCH (itchy E3 ubiquitin protein ligase)
- ATP6V0C (ATPase H+ transporting V0 subunit c)
- PPP1R7 (protein phosphatase 1 regulatory subunit 7)
- KDM6A (lysine demethylase 6A)
- VIPAS39 (VPS33B interacting protein, apical-basolateral polarity regulator, spe-39 homolog)
- ZNHIT3 (zinc finger HIT-type containing 3)
- PGGT1B (protein geranylgeranyltransferase type I subunit beta)
- ASRGL1 (asparaginase and isoaspartyl peptidase 1)
- HLA-DQB1 (major histocompatibility complex, class II, DQ beta 1)
- ABI2 (abl interactor 2)
- PCNA (proliferating cell nuclear antigen)
- CHCHD7 (coiled-coil-helix-coiled-coil-helix domain containing 7)

Down-regulated or lower (36):
AAGAB ACAA2 ACOX1 ADAM17 ADRB3 AOAH ASAP3 ASPH ATF7IP ATXN2L CDC14B CDH4 CDK10 CEP85 COPZ1 CREBBP CSN1S1 CSN2 CYP3A7 DEFB1 GARRE1 GHRHR GTF2E2 IFRD1 IL17RC
INF2 ING1 KLHDC8A KLK13 NOL3 NPR2 PGM5 RASA1 RASGRF1 RASGRP2 ZNF821

Gene set: CPC004 HA1E 24H-bromocriptine mesylate-10.0
